Organism: Homo sapiens
Source: Enrichr library LINCS L1000 Chem Pert
Set type: genes differentially expressed after treatment with a drug or compound
Resource: https://clue.io/

Up-regulated or higher (83):
- ATN1 (atrophin 1)
- MELK (maternal embryonic leucine zipper kinase)
- CD3E (CD3 epsilon subunit of T-cell receptor complex)
- ATP6V0A1 (ATPase H+ transporting V0 subunit a1)
- CCNL1 (cyclin L1)
- CD8B (CD8 subunit beta)
- ESRRA (estrogen related receptor alpha)
- SMARCA4 (SWI/SNF related BAF chromatin remodeling complex subunit ATPase 4)
- BIRC2 (baculoviral IAP repeat containing 2)
- IKBKB (inhibitor of nuclear factor kappa B kinase subunit beta)
- TJP1 (tight junction protein 1)
- GAPDH (glyceraldehyde-3-phosphate dehydrogenase)
- CTNNA1 (catenin alpha 1)
- GNAI2 (G protein subunit alpha i2)
- CAPZB (capping actin protein of muscle Z-line subunit beta)
- ACAA2 (acetyl-CoA acyltransferase 2)
- ARL4C (ARF like GTPase 4C)
- ATP6V0A2 (ATPase H+ transporting V0 subunit a2)
- AKAP1 (A-kinase anchoring protein 1)
- CUL4A (cullin 4A)
- EPS8L1 (EPS8 signaling adaptor L1)
- BACE2 (beta-secretase 2)
- CCHCR1 (coiled-coil alpha-helical rod protein 1)
- GALC (galactosylceramidase)
- ZNF593 (zinc finger protein 593)
- HSPH1 (heat shock protein family H (Hsp110) member 1)
- ASS1 (argininosuccinate synthase 1)
- DCUN1D4 (defective in cullin neddylation 1 domain containing 4)
- PLS1 (plastin 1)
- GLO1 (glyoxalase I)
- GYG2 (glycogenin 2)
- CDKN2A (cyclin dependent kinase inhibitor 2A)
- C2CD2L (C2CD2 like)
- HOMER3 (homer scaffold protein 3)
- CCDC144A (coiled-coil domain containing 144A)
- CCNA2 (cyclin A2)
- ADAMTS2 (ADAM metallopeptidase with thrombospondin type 1 motif 2)
- CA5BP1 (carbonic anhydrase 5B pseudogene 1)
- RFPL2 (ret finger protein like 2)
- RPL18 (ribosomal protein L18)
- CAPN9 (calpain 9)
- SLC39A4 (solute carrier family 39 member 4)
- COLGALT2 (collagen beta(1-O)galactosyltransferase 2)
- DNAH3 (dynein axonemal heavy chain 3)
- ABCC3 (ATP binding cassette subfamily C member 3)
- PIN1 (peptidylprolyl cis/trans isomerase, NIMA-interacting 1)
- KIT (KIT proto-oncogene, receptor tyrosine kinase)
- EDA2R (ectodysplasin A2 receptor)
- HADHB (hydroxyacyl-CoA dehydrogenase trifunctional multienzyme complex subunit beta)
- DDX52 (DExD-box helicase 52)
- DAG1 (dystroglycan 1)
- ATP2B4 (ATPase plasma membrane Ca2+ transporting 4)
- CUL4B (cullin 4B)
- RAD54L2 (RAD54 like 2)
- APBA1 (amyloid beta precursor protein binding family A member 1)
- CRH (corticotropin releasing hormone)
- CALM1 (calmodulin 1)
- AQP4 (aquaporin 4)
- BAX (BCL2 associated X, apoptosis regulator)
- KYAT3 (kynurenine aminotransferase 3)
- FOXN3 (forkhead box N3)
- DMTN (dematin actin binding protein)
- DST (dystonin)
- CYP4F11 (cytochrome P450 family 4 subfamily F member 11)
- PDHX (pyruvate dehydrogenase complex component X)
- TRIM2 (tripartite motif containing 2)
- GAR1 (GAR1 ribonucleoprotein)
- PPIG (peptidylprolyl isomerase G)
- FAM182B (family with sequence similarity 182 member B)
- LAMA3 (laminin subunit alpha 3)
- SDHAF3 (succinate dehydrogenase complex assembly factor 3)
- TRIB3 (tribbles pseudokinase 3)
- DHRS12 (dehydrogenase/reductase 12)
- GNAI3 (G protein subunit alpha i3)
- PRB1 (proline rich protein BstNI subfamily 1)
- DPYD (dihydropyrimidine dehydrogenase)
- AKAP10 (A-kinase anchoring protein 10)
- RGS5 (regulator of G protein signaling 5)
- SLC35F6 (solute carrier family 35 member F6)
- KCNQ1 (potassium voltage-gated channel subfamily Q member 1)
- RNH1 (ribonuclease/angiogenin inhibitor 1)
- CYP2A7 (cytochrome P450 family 2 subfamily A member 7)
- RETREG2 (reticulophagy regulator family member 2)

Down-regulated or lower (43):
- AASS (aminoadipate-semialdehyde synthase)
- ALG12 (ALG12 alpha-1,6-mannosyltransferase)
- AQP9 (aquaporin 9)
- ASAP2 (ArfGAP with SH3 domain, ankyrin repeat and PH domain 2)
- ASGR1 (asialoglycoprotein receptor 1)
- ATP5MG (ATP synthase membrane subunit g)
- BAHCC1 (BAH domain and coiled-coil containing 1)
- CEP104 (centrosomal protein 104)
- CEP57 (centrosomal protein 57)
- CNOT7 (CCR4-NOT transcription complex subunit 7)
- DMAC2L (distal membrane arm assembly component 2 like)
- DPP4 (dipeptidyl peptidase 4)
- DPP6 (dipeptidyl peptidase like 6)
- ELF5 (E74 like ETS transcription factor 5)
- GOLPH3 (golgi phosphoprotein 3)
- GRAMD4 (GRAM domain containing 4)
- HFE (homeostatic iron regulator)
- HINT1 (histidine triad nucleotide binding protein 1)
- HRH3 (histamine receptor H3)
- HSPG2 (heparan sulfate proteoglycan 2)
- HUNK (hormonally up-regulated Neu-associated kinase)
- HUS1 (HUS1 checkpoint clamp component)
- KCNK15 (potassium two pore domain channel subfamily K member 15)
- KIAA0509
- MPP3 (MAGUK p55 scaffold protein 3)
- MVB12B (multivesicular body subunit 12B)
- NCK2 (NCK adaptor protein 2)
- OGT (O-linked N-acetylglucosamine (GlcNAc) transferase)
- OR7A5 (olfactory receptor family 7 subfamily A member 5)
- PGGT1B (protein geranylgeranyltransferase type I subunit beta)
- PPFIBP2 (PPFIB scaffold protein 2)
- PPIA (peptidylprolyl isomerase A)
- PPM1H (protein phosphatase, Mg2+/Mn2+ dependent 1H)
- PUS7L (pseudouridine synthase 7 like)
- RABEPK (Rab9 effector protein with kelch motifs)
- SH3BP5 (SH3 domain binding protein 5)
- SHTN1 (shootin 1)
- SULT1E1 (sulfotransferase family 1E member 1)
- TM4SF1 (transmembrane 4 L six family member 1)
- TMPRSS3 (transmembrane serine protease 3)
- TRIO (trio Rho guanine nucleotide exchange factor)
- TUBB6 (tubulin beta 6 class V)
- ZNF10 (zinc finger protein 10)

Set: CPC008 HT29 6H-BRD-K79554012-10.0
